# Acetohexamide_LS 180

Organism: Homo sapiens
Source: Harmonizome dataset Tahoe Therapeutics Tahoe 100M Perturbation Atlas
Set type: drug perturbation
Association: gene-drug perturbation associations by differential expression of gene following drug perturbation
Measurement: gene expression by RNA-seq

Acetohexamide perturbation in LS 180 cell line (Tahoe Therapeutics)

Increased expression (100):
HSP90B1, MUC6, PHLDA1, FTH1, HSP90AA1, POTEF, VEGFA, MUC5AC, PDIA3, MYO1E, P4HB, PITPNC1, SNX9, ESYT2, ASPH, EGFR, ABHD2, RPL3, TXNIP, KTN1, MBNL1, FBXO11, TPM3, EXT1, DIAPH1,
BCAT1, RCOR1, SYNE2, MYH14, SIK3, YWHAH, ITPRID2, UBA6, DSPP, SVIL, HDGF, EEF1A1, MAP3K20, F3, AKAP12, ITGA2, ENO2, PSD3, PTBP3, HSPA8, MT2A, AGRN, ZSWIM6, CALB1, CLOCK,
BNIP3L, TUBA1B, HYOU1, GRIN2B, MUC5B, APLP2, REEP3, B4GALNT3, PDIA6, CD55, SLC35F3, MAML3, SETD5, RNPS1, RHOA, SNX3, HIVEP2, TSC22D2, YBX1, VCAN, MUC17, ATP2A2, DNAJC1, BRD2, TPM4,
ATF7, USP53, TFF1, CLDN4, HSPE1, PCBP2, PLS1, MGAT5, TNIK, NHERF1, DDX60, PMEPA1, ST3GAL1, CATSPERB, HILPDA, PDLIM5, ITPR3, DNM2, HERPUD1, EEF1G, P4HA1, SPCS2, RNF217, CENPF, NCOR2

Decreased expression (100):
- HSPA5 (heat shock protein family A (Hsp70) member 5)
- PTMA (prothymosin alpha)
- MDM2 (MDM2 proto-oncogene)
- SLC12A2 (solute carrier family 12 member 2)
- ATP1B1 (ATPase Na+/K+ transporting subunit beta 1)
- CEMIP (cell migration inducing hyaluronidase 1)
- SLC7A11 (solute carrier family 7 member 11)
- TMSB10 (thymosin beta 10)
- TNFRSF10B (TNF receptor superfamily member 10b)
- GPRC5A (G protein-coupled receptor class C group 5 member A)
- RPS24 (ribosomal protein S24)
- TPT1 (tumor protein, translationally-controlled 1)
- SCD (stearoyl-CoA desaturase)
- AHNAK (AHNAK nucleoprotein)
- PIGR (polymeric immunoglobulin receptor)
- KDM3A (lysine demethylase 3A)
- RPL34 (ribosomal protein L34)
- RBM39 (RNA binding motif protein 39)
- EPCAM (epithelial cell adhesion molecule)
- ZFAND3 (zinc finger AN1-type containing 3)
- KLF5 (KLF transcription factor 5)
- RPL26 (ribosomal protein L26)
- OGA (O-GlcNAcase)
- GPHN (gephyrin)
- ACTN4 (actinin alpha 4)
- LDHA (lactate dehydrogenase A)
- EREG (epiregulin)
- RRBP1 (ribosome binding protein 1)
- RNF43 (ring finger protein 43)
- CADPS (calcium dependent secretion activator)
- NFIA (nuclear factor I A)
- ONECUT3 (one cut homeobox 3)
- HSD17B12 (hydroxysteroid 17-beta dehydrogenase 12)
- MON2 (MON2 regulator of endosome-to-Golgi trafficking)
- RPL12 (ribosomal protein L12)
- MBNL2 (muscleblind like splicing regulator 2)
- GAPDH (glyceraldehyde-3-phosphate dehydrogenase)
- NALF1 (NALCN channel auxiliary factor 1)
- RPS19 (ribosomal protein S19)
- RPS3 (ribosomal protein S3)
- PCDHB16 (protocadherin beta 16)
- H1-0 (H1.0 linker histone)
- EIF1 (eukaryotic translation initiation factor 1)
- PNISR (PNN interacting serine and arginine rich protein)
- NPSR1 (neuropeptide S receptor 1)
- SERINC5 (serine incorporator 5)
- RPS8 (ribosomal protein S8)
- ARHGAP5 (Rho GTPase activating protein 5)
- RPS21 (ribosomal protein S21)
- RPLP1 (ribosomal protein lateral stalk subunit P1)
- TTC3 (tetratricopeptide repeat domain 3)
- DDX5 (DEAD-box helicase 5)
- TAF1D (TATA-box binding protein associated factor, RNA polymerase I subunit D)
- PRELID2 (PRELI domain containing 2)
- SPTBN1 (spectrin beta, non-erythrocytic 1)
- GNAQ (G protein subunit alpha q)
- RPL11 (ribosomal protein L11)
- GDF15 (growth differentiation factor 15)
- RPLP0 (ribosomal protein lateral stalk subunit P0)
- GOLGA4 (golgin A4)
- RPL9 (ribosomal protein L9)
- TRIM2 (tripartite motif containing 2)
- ANXA2 (annexin A2)
- NCOR1 (nuclear receptor corepressor 1)
- S100P (S100 calcium binding protein P)
- SERPINB5 (serpin family B member 5)
- ARFGEF2 (ARF guanine nucleotide exchange factor 2)
- KRT18 (keratin 18)
- RPLP2 (ribosomal protein lateral stalk subunit P2)
- LOC112694756 (uncharaterized LOC112694756)
- CANX (calnexin)
- BTBD9 (BTB domain containing 9)
- HDLBP (high density lipoprotein binding protein)
- TNS4 (tensin 4)
- RAD21 (RAD21 cohesin complex component)
- WDR45B (WD repeat domain 45B)
- PRAG1 (PEAK1 related, kinase-activating pseudokinase 1)
- DSCAM (DS cell adhesion molecule)
- NEBL (nebulette)
- EWSR1 (EWS RNA binding protein 1)
- ANKRD17 (ankyrin repeat domain 17)
- RPL5 (ribosomal protein L5)
- HNRNPH1 (heterogeneous nuclear ribonucleoprotein H1)
- ARF1 (ARF GTPase 1)
- DERA (deoxyribose-phosphate aldolase)
- ANKHD1 (ankyrin repeat and KH domain containing 1)
- FBXW7 (F-box and WD repeat domain containing 7)
- PCNP (PEST proteolytic signal containing nuclear protein)
- TFRC (transferrin receptor)
- HNRNPA2B1 (heterogeneous nuclear ribonucleoprotein A2/B1)
- GADD45A (growth arrest and DNA damage inducible alpha)
- RPS6 (ribosomal protein S6)
- RPS12 (ribosomal protein S12)
- RPL30 (ribosomal protein L30)
- SLC38A1 (solute carrier family 38 member 1)
- TNKS (tankyrase)
- PGK1 (phosphoglycerate kinase 1)
- SHROOM3 (shroom family member 3)
- ANKRD11 (ankyrin repeat domain 11)
- AP3B1 (adaptor related protein complex 3 subunit beta 1)
